Organism: Homo sapiens
Source: Enrichr library LINCS L1000 Chem Pert
Set type: genes differentially expressed after treatment with a drug or compound
Resource: https://clue.io/

Up-regulated or higher (96):
ERLIN1 HSP90B1 ALDOB INVS EDA PLXNB1 AMZ2 CCL25 EML3 POLD4 DVL1 RNF34 KRT12 CRKL MELK SPACA9 SYNGR3 PODXL PLXNA1 CASKIN2 ATP2B2 DICER1 SLC30A10 MIA2 RITA1
GRID2 SQLE TBKBP1 DPM2 ARID1A CEP72 CYLD RFPL2 RFX1 CTF1 PHGDH CEP170 CANT1 TEX41 DBH SRPK3 HDC LYRM1 CENPC SPPL2B RBM15B POP5 SPINK2 TADA3 CFH
EOLA1 C11ORF48 AKAP8L PRX CLEC16A ALDH3A2 PKP3 HFE KLHL21 APEH LOXL1 NQO2 HNF4G C5 TMEM258 JPT2 RIMS2 IL17RC CEP68 CDHR1 DDX18 HSPH1 AKAP9 PLXDC1 ZNF586
SRC STX1A PTK2B CRY2 RABL6 SOD2 TPI1 FBL SMC1A AMT ADCYAP1 COL11A2 CHD5 STXBP2 RNMT BTN3A3 ERGIC3 AASS DCLK1 RNASEH2A RHOV

Down-regulated or lower (31):
ABLIM1 ACOX1 ADAMTS7 AGK AIF1 ARAP2 BEND5 CALU CAPNS1 CLINT1 COPB2 CRX DLEC1 EED ELK4 GFPT1 GMDS GPR135 INPP1 KLK13 KRT85 LINC01565 MAPKAPK2 MTCL1 MYO1F
PLCB3 PRAMEF11 TEAD3 TP53BP1 ZMYM2 ZNF451

Gene set: CPC005 VCAP 6H-manumycin a-10.0
